AB-17-ZZ77_1uM
Homo sapiens, Harmonizome dataset NIBR DRUG-seq U2OS MoA Box Gene Expression Profiles

Dose=1uM, Estradiol Valerate (Novartis, 13791)

Link: https://pubchem.ncbi.nlm.nih.gov/compound/13791
Set type: drug perturbation
Association: gene-drug perturbation associations by differential expression of gene following drug perturbation
Measurement: gene expression by RNA-seq

Increased expression (4):
- RHOG (ras homolog family member G)
- APRT (adenine phosphoribosyltransferase)
- MZT2A (mitotic spindle organizing protein 2A)
- LINC02762 (long independently transcribed non-coding RNA 2762)
